LJP006 HCC515 24H-radicicol-1.11
Homo sapiens, Enrichr library LINCS L1000 Chem Pert

Set type: genes differentially expressed after treatment with a drug or compound
Resource: https://clue.io/

Up-regulated or higher (93):
GPC3 PTN MFAP3L LAMP2 ELF1 MYBPC1 HSPA8 ARMCX3 MCCC2 SAT1 PLEKHB2 HGD HSPA4L TRIM33 RGS2 TNNC1 BAG3 STC2 SLC17A5 FOLR1 P4HA2 MAOA KRT19 PIR CGA
HSPA1A NAXD STAM CYP4B1 SLPI SCGB2A2 ISG15 GADD45B AKR1C3 CX3CR1 FGB MSMB ME1 PIK3R3 TIMP3 DNAJB1 SPP1 HMOX1 PDCD4 HSPH1 LIMCH1 HEY1 NEBL PDLIM5 SPR
ACSM3 GCLM HSPA6 LPL H2BC5 ZNF91 AKR1C1 DAB2 GPM6B HEXIM1 MYCN SLC39A6 FGG TTC39A XBP1 SCGB1D2 HSPD1 FGA FTH1 MLLT11 AHSA1 PTOV1 ADRB2 CPNE3 RSRP1
DDX17 CDKN2A GPX3 GSTM2 FXR1 COL4A5 CKS2 AKR1C2 HSP90AB1 COL4A6 OSBPL9 CRYAB NPR3 BBX BEX1 RPS4Y1 NXN WASL

Down-regulated or lower (96):
SLC43A3, E2F2, SERPINE2, CDK2, RECQL, ENO2, OLFM4, PCNA, PSPH, SATB2, HOPX, PAQR4, ID2, LDLR, TGFBI, FHL1, SFN, FOSL1, WEE1, MUC1, PXMP2, PHLDA1, TK1, CELF2, HES1,
CENPU, CDC25A, ARL4C, FABP5, LIG1, CD9, MCM3, SOX9, DUSP4, GINS2, IER3, RRM2, AMIGO2, JUN, EFHD2, CHST2, EPHB2, EZH2, TMEM158, ZEB2, TLE1, IL2RB, ZFPM2, RFC4, TNC,
ELK3, DUSP6, ZWINT, RAB31, TIAM1, MYC, MCUB, MCM4, JAG1, CCL2, CDC42EP3, FEN1, MCM5, CDCA4, VIM, MELK, PNMA2, IFITM1, RAD51, PTPRD, EPS8, ETV1, USP1, TRIB2, DUT,
CDKN1A, PRKACB, BHLHE40, IFI16, FOSB, CCP110, MCM6, PLAT, FXYD6, OSBPL10, CRIP1, TYMS, ID1, KLF4, VDR, KLF2, SLC1A4, FXYD5, DTL, ID4, CARHSP1
